# Tetracycline (hydrochloride)_RKO

Organism: Homo sapiens
Source: Harmonizome dataset Tahoe Therapeutics Tahoe 100M Perturbation Atlas
Set type: drug perturbation
Association: gene-drug perturbation associations by differential expression of gene following drug perturbation
Measurement: gene expression by RNA-seq

Tetracycline (hydrochloride) perturbation in RKO cell line (Tahoe Therapeutics)

Increased expression (100):
STAT1, ENO1, ASAP1, IMMP2L, EXT1, RAD51B, FRMD4A, NAV2, ZNF438, HSP90AA1, VPS13B, EXOC4, ASPH, GBE1, CDC42BPA, HMGA2, MTAP, FLNB, LRBA, SMYD3, GALNT18, EIF2AK2, RPS3, ABL2, FLNA,
ARHGAP22, PHC2, UAP1, ITPR2, RPL13A, SEMA3A, DGKI, LRMDA, MACF1, MKI67, AGO2, LPP, MAPK8, ZC3H12B, ANK2, ARFGEF1, DOCK1, SIPA1L1, STK4, LAMB3, DYNC1H1, RABGAP1L, CCDC91, FHIT, RPS7,
TAS2R14, HIPK2, LDHA, PRKDC, GIGYF2, IFI16, HSPA8, ASAP2, SP100, PTPN1, DST, AGAP1, ZC3HAV1, ANTXR2, TCF12, PA2G4, PPP1R9A, MAP4K4, RPS12, ZNFX1, SPTBN1, ATRX, DDAH1, GFPT2, CPQ,
SAMD4A, HS2ST1, ANO6, SPTAN1, DIP2C, MAPKAP1, PRRC2A, SPRED1, NSMCE2, SAMD12, WDR37, BZW1, WDR33, CAPRIN2, MYCBP2, PRKCE, IFI6, PARP4, FBXL17, SPIDR, FAM13A, EFR3A, NSMAF, HELZ2, ALPK1

Decreased expression (100):
- PABPC1 (poly(A) binding protein cytoplasmic 1)
- GAPDH (glyceraldehyde-3-phosphate dehydrogenase)
- ACTG1 (actin gamma 1)
- RBPJ (recombination signal binding protein for immunoglobulin kappa J region)
- STC1 (stanniocalcin 1)
- RPL8 (ribosomal protein L8)
- POTEF (POTE ankyrin domain family member F)
- IARS1 (isoleucyl-tRNA synthetase 1)
- RPS6 (ribosomal protein S6)
- HSP90B1 (heat shock protein 90 beta family member 1)
- HSPA5 (heat shock protein family A (Hsp70) member 5)
- RPL35A (ribosomal protein L35a)
- ITGB1 (integrin subunit beta 1)
- NUP58 (nucleoporin 58)
- MAP1LC3B (microtubule associated protein 1 light chain 3 beta)
- PARD3 (par-3 family cell polarity regulator)
- RAD21 (RAD21 cohesin complex component)
- HMGA1 (high mobility group AT-hook 1)
- PTK2 (protein tyrosine kinase 2)
- EIF1 (eukaryotic translation initiation factor 1)
- SETD5 (SET domain containing 5)
- WAC (WW domain containing adaptor with coiled-coil)
- KMT2E (lysine methyltransferase 2E (inactive))
- NAMPT (nicotinamide phosphoribosyltransferase)
- OSBPL8 (oxysterol binding protein like 8)
- RBM39 (RNA binding motif protein 39)
- MKLN1 (muskelin 1)
- UBR5 (ubiquitin protein ligase E3 component n-recognin 5)
- TPM4 (tropomyosin 4)
- RPS21 (ribosomal protein S21)
- RAB1A (RAB1A, member RAS oncogene family)
- ZNF207 (zinc finger protein 207)
- RAB7A (RAB7A, member RAS oncogene family)
- USP3 (ubiquitin specific peptidase 3)
- YBX1 (Y-box binding protein 1)
- FTL (ferritin light chain)
- GOLGA4 (golgin A4)
- TTR (transthyretin)
- RHOA (ras homolog family member A)
- UBC (ubiquitin C)
- GARS1 (glycyl-tRNA synthetase 1)
- RAP1B (RAP1B, member of RAS oncogene family)
- ARID4B (AT-rich interaction domain 4B)
- SF3B2 (splicing factor 3b subunit 2)
- RSRC2 (arginine and serine rich coiled-coil 2)
- CNOT4 (CCR4-NOT transcription complex subunit 4)
- PSMD14 (proteasome 26S subunit, non-ATPase 14)
- SRPK2 (SRSF protein kinase 2)
- FNDC3B (fibronectin type III domain containing 3B)
- PFN1 (profilin 1)
- MCTP1 (multiple C2 and transmembrane domain containing 1)
- CNOT2 (CCR4-NOT transcription complex subunit 2)
- TSC22D2 (TSC22 domain family member 2)
- DIAPH3 (diaphanous related formin 3)
- RLF (RLF zinc finger)
- RPS19 (ribosomal protein S19)
- RAB3GAP1 (RAB3 GTPase activating protein catalytic subunit 1)
- ZNF292 (zinc finger protein 292)
- RPL34 (ribosomal protein L34)
- BHLHE40 (basic helix-loop-helix family member e40)
- BBX (BBX high mobility group box domain containing)
- ADAM9 (ADAM metallopeptidase domain 9)
- RPLP1 (ribosomal protein lateral stalk subunit P1)
- CANX (calnexin)
- KTN1 (kinectin 1)
- TRAM1 (translocation associated membrane protein 1)
- KDM2A (lysine demethylase 2A)
- ERO1A (endoplasmic reticulum oxidoreductase 1 alpha)
- TPD52 (tumor protein D52)
- FXR1 (FMR1 autosomal homolog 1)
- HNRNPA1 (heterogeneous nuclear ribonucleoprotein A1)
- RPS8 (ribosomal protein S8)
- RHEB (Ras homolog, mTORC1 binding)
- ASNS (asparagine synthetase (glutamine-hydrolyzing))
- SCAF11 (SR-related CTD associated factor 11)
- UBA6 (ubiquitin like modifier activating enzyme 6)
- CCNL1 (cyclin L1)
- PPP2R2A (protein phosphatase 2 regulatory subunit Balpha)
- DEK (DEK proto-oncogene)
- RICTOR (RPTOR independent companion of MTOR complex 2)
- MAP4K5 (mitogen-activated protein kinase kinase kinase kinase 5)
- PHLDA1 (pleckstrin homology like domain family A member 1)
- FOXJ3 (forkhead box J3)
- HSPA9 (heat shock protein family A (Hsp70) member 9)
- CAPZA1 (capping actin protein of muscle Z-line subunit alpha 1)
- RNF145 (ring finger protein 145)
- OLA1 (Obg like ATPase 1)
- LMAN1 (lectin, mannose binding 1)
- RAB18 (RAB18, member RAS oncogene family)
- RPS11 (ribosomal protein S11)
- RPS15 (ribosomal protein S15)
- RPS23 (ribosomal protein S23)
- BAZ2A (bromodomain adjacent to zinc finger domain 2A)
- CD2AP (CD2 associated protein)
- ATP5F1B (ATP synthase F1 subunit beta)
- RNMT (RNA guanine-7 methyltransferase)
- NUCKS1 (nuclear casein kinase and cyclin dependent kinase substrate 1)
- WDR45B (WD repeat domain 45B)
- PDIA6 (protein disulfide isomerase family A member 6)
- CNOT1 (CCR4-NOT transcription complex subunit 1)
